Organism: Homo sapiens
Source: Harmonizome dataset CM4AI KOLF21J CRISPRi Gene Perturbation Atlas
Set type: gene perturbation
Association: gene-gene perturbation associations by differential expression of gene A following perturbation of gene B
Measurement: gene expression by RNA-seq

Increased expression (249):
HCRTR1, ARSH, YPEL4, NWD2, KLK14, RERGL, PDZD9, GDF6, MUC16, MEIKIN, TMEM179, CREG2, TMED6, LIX1, GOLGA6A, TNFRSF13B, FGD2, APOD, CFAP100, DDX53, CNR2, RBBP8NL, CFAP126, RHEX, TMEM238L,
CDH22, PCDHGB4, RNASE7, MOG, GARIN1A, LYPD5, SYT5, TRIM74, FOXD1, TRIM73, GPR22, NEU4, IFI27, GRXCR2, ASB17, BMP8B, APOA5, DBH, CCL5, TMEM151A, MMP20, CRISP2, SLC39A4, THRSP, CD34,
UBE2U, EPHB3, RNASE9, STEAP4, HES2, SLC22A7, ETV2, LGALS4, SYCE3, PSCA, SLC28A2, C1orf141, SNAI2, F7, RAPSN, CYP4F12, ALDH8A1, ATXN7L2, SPMIP1, CCER2, ACER1, SPRR2F, PKD2L1, SLC2A5, CYP2C9,
FCMR, TBX10, C3AR1, NECTIN4, CPHXL2, TEKTL1, SPATA31F1, EPCIP, H2BK1, MYMK, TEX13C, CCDC190, TMEM271, ZNF705D, SAMD15, SASH3, LOC122455340, HHEX, FRMD7, ARHGDIG, TAS2R3, FOLR1, FGF21, KLRK1, PCDHA3,
DTHD1, ITK, BARX2, PIWIL1, RASAL3, MIA, TLR8, CKM, PSAPL1, THPO, PGAM4, IL17REL, LCN2, HEMGN, RNASE11, CSF3R, TBC1D28, GOLGA6C, AKNAD1, SPATA4, NUTM2B, EPO, CLEC4E, TRIM50, AMER3,
GABRR2, KIF4B, PRSS55, MRLN, LCT, KRT9, CEBPA, LRCOL1, CDC20B, PCDHGB5, IL13RA2, PMP2, OR9Q1, PIH1D2, HSPB9, PDCD1, KCNS1, SUCNR1, NPAS4, PXT1, NT5C1B, CA5A, BPIFC, PADI6, PGR,
TCAP, TAS2R46, HMGB4, CXorf49C, SHISA3, CLEC18A, TRIML1, GPR179, GOLGA8R, STOML3, ATP6V0D2, TRPM5, PCDHGA7, ITGB7, TIPE2, GATA5, FBXO40, SUN3, CLCA1, CALR3, IL9R, APOL6, GCM1, ITPKA, CRHBP,
LAMP5, FBXL22, CNGB3, RBM46, RINL, HADH, ABCA13, NIPSNAP3B, SPATA12, SMIM36, DPYSL2, HOMER1, TBC1D31, OLFML3, MBP, MEI1, GABRA4, RHOV, STX6, IL33, PPP2R2B, ARRB1, PXDN, RGPD8, SRRT,
CDK11B, GPR137, GNAI1, DNER, BLACAT1, STIM2, CCDC47, MAF, PMVK, INO80, ENPP1, ZNF396, UHMK1, DSCAM, RGPD3, MYO9A, DOC2A, STK17A, TMEM25, CCDC38, KANK2, PATL1, TRIB3, AKIRIN2, TFAP2C,
PUSL1, GREB1L, NSDHL, SLC19A2, SCNN1D, MRO, CLIP3, PHACTR1, EIF1AX, FGF11, CYSTM1, NPB, PRSS27, MMP17, MAPK3, SMARCC1, ECI2, ABTB2, GATAD2A, TBCK, ZNF664-RFLNA, CDH20, SLC4A7, PAPOLG

Decreased expression (121):
SLC34A2, SERF1A, WDR5B, ATG4A, LBP, TULP2, HPSE, GYS2, PRSS22, SLC9C2, STAP1, MAGED4, C8orf74, ATOH7, SPAG8, ZBTB42, ETV7, LILRB3, CTXND1, CPLANE2, GPAT3, PABPC1L2A, DDTL, NPFF, MYH15,
S1PR5, AGT, SCRG1, UPK3A, DNAJC5G, ZEB2, DNASE1L2, SYT15B, ZBED6, FCRLB, NPM2, RAD21L1, RAD9B, CHAD, C11orf96, CLPSL1, SEZ6L, ERICH6B, GOLGA8H, CA7, PGBD5, NKTR, STAG3, DEF6, RPGRIP1,
CCDC137, B9D2, F12, RNF150, TPRN, GRHL3, ZIC1, SYPL2, VEZT, BNIP2, MRPL20, KIAA1958, FAM234B, VIM, ZNF837, BID, ADAMTSL1, PGRMC1, ZNF764, CREB5, ELK3, CDH6, ZNF507, RTP1, SLC22A14,
GSTP1, COA6, C19orf47, SORD, TRAPPC2L, NXT1, SLC25A35, IFI35, SPATA16, SFRP4, PHEX, NRK, TCFL5, VPS41, RCAN2, ACTL6B, KASH5, SLC15A3, SLC61A1, PIDD1, MRPL15, RGS5, B3GLCT, CNOT11, RBSN,
MBD3, POM121C, UBA52, PCGF5, ABCA5, PLBD1, HINT1, STAMBPL1, DRC11, CCND3, RFTN1, UVRAG, CCNA2, PEX5, BTBD17, CFAP73, STARD9, BRF2, GNB5, HIF1A, PLXNA2

Gene list: NKX2-8
